Organism: Homo sapiens
Source: Enrichr library LINCS L1000 Chem Pert
Set type: genes differentially expressed after treatment with a drug or compound
Resource: https://clue.io/

Up-regulated or higher (63):
ACTL7A, ADA, ADAMTS8, ADGRA2, ADSS2, ANKMY1, ANKRA2, ANKRD12, APBA1, APOA1, APOC4, ARFIP2, ARHGAP6, ARL4A, ASGR2, ATP6V1D, BCL6, BICD2, BMP8B, BTD, C1orf35, CAD, CALCRL, CAV2, CCR1,
CD163, CD47, CD74, CD81, CEP135, CIAO3, CLEC16A, CPN2, CTRL, DCLK1, DUSP3, EFNA3, EP300, EPRS1, EPS8, ERG, FOLH1, GABRP, HLF, HLTF, HNRNPA3, HUS1, IL17RC, IL1B, JUN,
KHDC4, KRT10, NR1H2, NRP1, PTPN22, PTPRC, RAB31, RETREG2, STXBP1, SYK, TGFBR2, TOP2A, ZNF132

Down-regulated or lower (29):
AKT1, APOE, BAD, C2CD2, C2orf68, CAPNS1, CDC42, CNIH1, CTTN, DAXX, DOK1, DPP6, EI24, EID1, FBN1, FKBP4, FOXA2, FUBP3, HMBS, HTR3A, NPC1, OXCT1, P4HA2, PRPF18, SMNDC1,
TAFAZZIN, TIMM9, TSPAN4, ZNHIT3

Gene list: CPC011 VCAP 24H-cytarabine-10.0
